Organism: Homo sapiens
Source: KEA3, L1000FWD kinase drug targets library
Content: genes that change under drugs that target the kinase (L1000)

Genes (432):
GSDMB, MBOAT7, IGFBP2, BPNT2, LPAR1, DUSP5, TOB2, FABP7, IKZF1, MAGEA3, PDLIM3, PTGDS, SFRP1, VAV3, PGLS, DPY19L1, APOE, IFITM1, RFNG, SPINK5, LMO3, EPB41L4B, RRP12, FAT1, ALG13,
DUSP22, ANXA4, APOC1, KRT19, CRNN, AKR1C2, CDC42EP4, NDRG2, GPX7, NRCAM, COL6A3, BLVRB, SERPINE2, DUSP7, FLOT2, TM4SF1, IMPA2, AMDHD2, EMP1, FXYD3, TUBB6, ERBB2, SPARCL1, SERPINI1, FOSL1,
MICB, AREG, RUNX3, HMGA2, EGR3, TXNIP, BHLHE40, CXCL1, NINJ2, HOXB6, EFEMP1, ATP8A1, MAF, CEACAM6, POMP, SPRY4, SERPINB9, PRPF4, GPER1, PMM2, GPM6B, QPRT, CEMIP2, PLAGL1, TMOD1,
FHL2, PRUNE1, ZNF217, MTARC1, ADGRG1, QDPR, CEBPA, GOLT1B, ALDH3A2, TSPAN1, LMO2, ALCAM, SPRY2, HLA-DQA1, SHC1, UCP2, GOLM1, IL13RA1, TFF3, RCN2, PTPRG, IGL, F11R, NEBL, KDELR3,
PPP1CB, TNC, ENC1, CAT, SERPINA1, NCALD, PBX3, TCF4, ASCL1, RBP1, PADI2, TMEM45A, EBP, ENO1, AKR1B10, ETV5, CLDND1, SOX4, POU2AF1, RAB4A, WT1, PTPRN2, HOXB2, PLXNB2, JAG1,
BEX1, PDAP1, ACSL1, TFF1, RBBP8, KCNJ16, SEPTIN4, PIPOX, TCIRG1, STXBP2, MS4A3, HOPX, FEZ1, H1-2, PLSCR1, ELK3, KRT18, GEM, PHLDA1, ESR1, RGS2, ATP1A2, NCOA3, GALNT6, RASSF2,
CYP4B1, ATP9A, HMOX1, TCAF1, STEAP3, SLC23A2, SORL1, ITGB1BP1, CCN1, PDLIM5, ADM, KRT17, SNAPC1, OSBPL3, DHCR24, EIF5A, LPL, SULT1A2, CD3D, LAMP1, AQP3, YWHAZ, GATA6, TIMP1, SOX11,
VAT1, LXN, TMEM176B, SYNPO, CBS, MGLL, CRIP1, DUSP3, PTGER3, CD320, GPX3, CKS2, AMIGO2, TNFRSF11B, IFI16, CHAC1, SPRED2, IL27RA, EMP2, NR2F6, RHOBTB1, ZFAND5, POR, SOX17, ATP6V1D,
DPYSL3, SLC39A8, CSNK1D, KDM5D, MMP14, UBE2E3, TLE2, COL6A2, AHNAK2, PDE8B, SLC25A32, SLC15A2, SLC39A6, CXCL9, PCP4, NFIB, DTNA, TNNT1, DNAJC10, RNASE6, EVA1B, CASP6, CTSC, VDAC1, SPRY1,
HSD17B2, KRT14, OSMR, NBL1, ASS1, TRIB1, TMEM47, LRRN3, STEAP1, CD164, MSMB, TUBB2A, YAP1, MSX1, SYNM, CALCA, ITPR3, MET, TNS3, EMX2, CLEC11A, ASPH, HSPB8, NT5E, CALML4,
CLEC2B, S100A9, TRAM2, TSKU, MMP1, NIPSNAP1, S100A2, CA4, TFPI2, ENPP2, BPIFA1, MATN2, S100P, CRELD2, TOB1, GPM6A, ARF4, THBS1, ELF4, CXCL10, MT1E, TNFRSF12A, GLDC, ARHGEF2, BMP7,
MCL1, FABP4, CEACAM5, PCDH9, MMP12, PRAME, NPY1R, ID4, COL5A2, DUSP6, S100A8, NPC1, NR4A2, ERO1A, INPP1, MID1, PLPP3, DDC, MT1X, TP53, RHCG, BHMT, TSPAN4, FTH1, TFAP2A,
LTBP1, STX3, HSPA2, IL1RAP, KCNK3, SELENBP1, ELF5, TBX2, GSTA1, EGR1, CXCL8, SLC20A1, STX16, PHLDA2, KLF4, ZMYM2, SOD2, FGG, TCFL5, PLS3, MAFF, ARID4B, SORBS2, KRT7, CYCS,
CAPN2, TSPAN8, GDPD5, ENO2, CADM1, CALU, HLA-C, SLC16A7, LBH, FUT1, SLC2A3, AKR1C1, SPINK1, BTG3, COL6A1, HLF, MYH14, ARID5B, SEMA6A, FGFR1, AHR, ITGB5, FAM3C, SPINT2, NT5DC2,
EIF4G1, PKIA, COXFA4L2, CYP1B1, SLPI, OLFML2A, ABAT, ANOS1, STC1, IFITM3, TFPI, CALM1, DDX17, IER3, CSTA, TRIM36, PAF1, FZD5, ATXN1, TMT1A, DERA, VIM, MB, CLC, NAT1,
SEMA5A, CXCL5, DHRS7, PLA1A, GRN, STON1, SH2D1A, ATP2A3, MMP9, RAB38, RND3, AMPD3, GFOD1, ERGIC2, PDCD4, PEX11A, GPX2, KLF2, TMEM97, FRY, TMX1, ZMIZ1, GRIA2, CLU, CCL20,
IFIT1, LYPD1, NPTX1, MOBP, MAP1B, TACC2, MAOA, VIPR1, MRPL42, HMGCS2, WSCD1, ICAM1, EPB41L2, ID2, CD200, EML1, LEF1, IFITM2, BZW1, FGF13, DBI, LRP4, GRB7, RAD23B, EPB41L1,
SLC16A6, CRAT, UBE2J1, HES1, EPHX1, MBOAT2, NUPR1

Set: AKT1.CHEK1.GSK3B.LCK.MAP2K1.MAPK1.MAPK11.MAPK12.MAPK14.MAPK8.PRKCA.RAF1.ROCK1.RPS6KB1.SGK1 CVD001 HEPG2 24H:BRD-K62810658-001-05-6:18.707
